Gene set: LJP005 SKBR3 24H-pelitinib-0.12
Species: Homo sapiens
Database: Enrichr library LINCS L1000 Chem Pert
Set type: genes differentially expressed after treatment with a drug or compound
Resource: https://clue.io/

Up-regulated or higher (104):
ANXA4 DEPTOR QPRT PSAT1 TOB1 HNMT EIF4B HSPA2 ZNF467 TNFSF10 TOM1L1 LAMP2 SLC7A8 TSC22D1 H2AC6 ELF3 SULT1A1 ABCG1 GAS1 MECOM HOXC6 SCGB2A1 CDKN1C KAT6B IFITM1
PLEKHA5 DDIT4 XBP1 NUPR1 STXBP2 DDB2 GALNT7 RGS10 SNHG32 MUC16 FXYD3 TST RARRES1 CCNB1IP1 SCGB2A2 SH3YL1 KRT19 CRISP3 SLC2A10 KLHDC2 PCK2 DEFB1 ZNF423 ACKR3 OLFML3
PLAAT4 CLDN10 SLC44A4 TCN1 SPON1 THBS3 MYLIP HNRNPA1 HCAR3 SLC31A2 GLUL ACSM3 VGLL1 HDLBP CDIPT PBLD S100P CFB ERBB3 RETREG1 SPDEF COL1A1 MINDY1 CAPN1 CREB3L1
CSAD SULT1A2 MEIS1 MXRA5 MVP CAMLG C14orf132 SAT1 MUC1 GBP2 PAN2 FMO3 SCNN1A PHGDH VTCN1 FOXO3 SCGB1D2 ORAI3 TBL1X GRB7 ANO1 CORO1B TSC22D3 ANKRD10 TRIM2
CA11 ADD3 DNAJC12 GALNT12

Down-regulated or lower (100):
- ANP32E (acidic nuclear phosphoprotein 32 family member E)
- ATAD2 (ATPase family AAA domain containing 2)
- AURKA (aurora kinase A)
- BEX1 (brain expressed X-linked 1)
- BIRC5 (baculoviral IAP repeat containing 5)
- BMP2 (bone morphogenetic protein 2)
- C1orf116 (chromosome 1 open reading frame 116)
- CCL19 (C-C motif chemokine ligand 19)
- CCL2 (C-C motif chemokine ligand 2)
- CCN2 (cellular communication network factor 2)
- CCNA2 (cyclin A2)
- CCND1 (cyclin D1)
- CCND3 (cyclin D3)
- CCNE2 (cyclin E2)
- CD320 (CD320 molecule)
- CDC20 (cell division cycle 20)
- CDC25A (cell division cycle 25A)
- CDC42 (cell division cycle 42)
- CDC6 (cell division cycle 6)
- CDCA3 (cell division cycle associated 3)
- CDKN3 (cyclin dependent kinase inhibitor 3)
- CEP55 (centrosomal protein 55)
- CHORDC1 (cysteine and histidine rich domain containing 1)
- CKS2 (CDC28 protein kinase regulatory subunit 2)
- CLIC3 (CLIC family member 3)
- CORO1A (coronin 1A)
- CXCL8 (C-X-C motif chemokine ligand 8)
- DLGAP5 (DLG associated protein 5)
- DTL (denticleless E3 ubiquitin protein ligase adapter)
- E2F8 (E2F transcription factor 8)
- EFNB2 (ephrin B2)
- ENO1 (enolase 1)
- EREG (epiregulin)
- FABP7 (fatty acid binding protein 7)
- FEN1 (flap structure-specific endonuclease 1)
- GCLM (glutamate-cysteine ligase modifier subunit)
- GINS1 (GINS complex subunit 1)
- GINS2 (GINS complex subunit 2)
- GLIPR1 (GLI pathogenesis related 1)
- GNAS (GNAS complex locus)
- GPX3 (glutathione peroxidase 3)
- GTF2A2 (general transcription factor IIA subunit 2)
- GTSE1 (G2 and S-phase expressed 1)
- HOPX (HOP homeobox)
- ID1 (inhibitor of DNA binding 1)
- ID3 (inhibitor of DNA binding 3)
- IGKV1-5 (immunoglobulin kappa variable 1-5)
- IL7R (interleukin 7 receptor)
- ITGA4 (integrin subunit alpha 4)
- JPT1 (Jupiter microtubule associated homolog 1)
- KIF18B (kinesin family member 18B)
- KIF20A (kinesin family member 20A)
- KIF23 (kinesin family member 23)
- KRT14 (keratin 14)
- KRT15 (keratin 15)
- KRT16 (keratin 16)
- KRT17 (keratin 17)
- KRT6B (keratin 6B)
- LIPG (lipase G, endothelial type)
- LMNB1 (lamin B1)
- LMO3 (LIM domain only 3)
- LRP8 (LDL receptor related protein 8)
- MAD2L1 (mitotic arrest deficient 2 like 1)
- MALL (mal, T cell differentiation protein like)
- MCM10 (minichromosome maintenance 10 replication initiation factor)
- MELK (maternal embryonic leucine zipper kinase)
- MKI67 (marker of proliferation Ki-67)
- MRTO4 (MRT4 homolog, ribosome maturation factor)
- MSMO1 (methylsterol monooxygenase 1)
- MYBL1 (MYB proto-oncogene like 1)
- MYBL2 (MYB proto-oncogene like 2)
- NCAPG (non-SMC condensin I complex subunit G)
- PBK (PDZ binding kinase)
- PCP4 (Purkinje cell protein 4)
- PHLDA2 (pleckstrin homology like domain family A member 2)
- POLE2 (DNA polymerase epsilon 2, accessory subunit)
- POSTN (periostin)
- PTGDS (prostaglandin D2 synthase)
- RAD51C (RAD51 paralog C)
- RRM2 (ribonucleotide reductase regulatory subunit M2)
- S100A2 (S100 calcium binding protein A2)
- SDF2L1 (stromal cell derived factor 2 like 1)
- SERPINE2 (serpin family E member 2)
- SFN (stratifin)
- SHCBP1 (SHC binding and spindle associated 1)
- SMC4 (structural maintenance of chromosomes 4)
- SPC25 (SPC25 component of NDC80 kinetochore complex)
- SPRED2 (sprouty related EVH1 domain containing 2)
- SPRR1A (small proline rich protein 1A)
- SPRR1B (small proline rich protein 1B)
- SRM (spermidine synthase)
- TACC3 (transforming acidic coiled-coil containing protein 3)
- TES (testin LIM domain protein)
- TIPIN (TIMELESS interacting protein)
- TPM1 (tropomyosin 1)
- TRIP13 (thyroid hormone receptor interactor 13)
- TUBB4B (tubulin beta 4B class IVb)
- TUBG1 (tubulin gamma 1)
- UBE2S (ubiquitin conjugating enzyme E2 S)
- YKT6 (YKT6 vesicular SNARE protein)
